Cinchophen
Homo sapiens, Enrichr library LINCS L1000 Chem Pert Consensus Sigs

Set type: genes differentially expressed after treatment with a drug or compound
Resource: https://maayanlab.cloud/sigcom-lincs/#/Download

Up-regulated or higher (250):
SPRY4, TWF2, PON2, TAGLN2, G0S2, PNO1, SERPINA5, FABP5, NNMT, VWA8, FAM216A, BSG, GRPEL1, NHP2, MRPL24, PDGFA, NIP7, CETN3, CALD1, PIP, CNN3, FOXF1, HNRNPAB, GOLIM4, GABRP,
CARD10, SRPX, COMMD10, CAVIN3, ACTB, TXNL4A, KLK6, CAVIN1, NES, CCN2, TIMP3, PFAS, FZD6, EIF2S3, DRAM1, SERPINE1, SET, TSR1, PSMC3, FSCN1, KCNN4, MACF1, HSPB6, MECOM, GSTA1,
LGALS3BP, C1QBP, ANO1, HPRT1, CDH19, CPB1, MRPL17, ASAP1, BAX, POSTN, MGLL, AP1S2, PAFAH1B1, NOLC1, NME4, MYL6B, CRP, NREP, SUCLG2, ANXA5, SHC1, TRIM22, MYCBP, PRR4, ASCC3,
UBL4A, DMAC2L, INHBB, AHNAK2, ID1, CYTL1, PRPF31, F2R, TGFBI, LGALS1, PCBP4, GAMT, ALDH1A3, CXCL14, AP1S1, PPP1R14B, TPM4, TNNT1, CCDC85B, SYNM, KRT19, RARA, SNX7, DLC1, FEZ1,
ADH1B, GSDME, GAA, SIGMAR1, PCSK6, CCND1, COX7A1, PAM, WSB2, HMGCS2, MARCKS, GPX1, FJX1, ORM1, SEC14L1, RPIA, SEMA3C, ANXA3, TFAP2A, ITGA6, ITGB4, UBE2G2, DUSP2, SSR3, FTO,
NPR3, RAB1A, KIF5B, SLC26A2, FGL1, PTP4A3, NCALD, ID3, MFAP4, MRPL12, DDA1, FASN, SMYD2, GLTP, KRT17, ACSL1, ADAM19, FHL2, KRT23, SCGB2A1, TES, PTPRZ1, UCK2, MRPL3, PRNP,
MRPL42, IFITM3, PEX2, AZGP1, FABP4, ITPRID2, IGFBP3, MYC, JAM2, GPR37, RRS1, PDLIM1, RMDN1, LDHA, SDC1, WWTR1, MRPS12, HMGA2, STK10, LYPLA1, PPP1CB, ADH5, CRABP2, DKK1, RPS27L,
GPR20, NACC2, FADD, OGFOD1, MVP, SERPINA1, CP, AXL, MGAT4B, MRPL15, SLC25A32, VIM, SERPINF1, MRPS28, FTSJ1, TNNI1, SOX9, TYMS, FBN2, RBM3, DUSP6, FOLR1, HSBP1, ZYX, KRT7,
PPA1, SPRY2, FUT1, MYOF, GALNT6, MRPS30, KRT14, TIMP1, ATG3, SEZ6L2, ACLY, CLU, NOP16, SPTBN1, SLC20A1, SEH1L, PXMP2, SERPINA3, ASL, APOA1, ACSL5, MRTO4, BAG1, EEF1E1, AMIGO2,
TM4SF1, SPRY1, EIF5A, MFAP2, TMEM230, IER3, PLAT, DCBLD2, PCBD1, KCNK3, UFM1, GSN, SPATS2L, CALML3, ZMAT3, TGM2, ELAVL1, UGP2, STEAP3, RTN2, PEA15, PRMT1, ZEB1, GC, SLPI

Down-regulated or lower (240):
JAK1, SIAH2, SACM1L, TSPAN7, PRKCB, COCH, ZNF266, ALOX5, NDRG1, LBH, POLR1D, PHGDH, JUND, HLA-DQA1, GALNT12, KIAA0930, BLNK, MAGED1, FKBP4, ASNS, SCN3A, ARG2, PLAAT4, INSIG1, PTPN1,
HIC2, DEFA4, GABARAPL1, NMU, IGFBP5, RACGAP1, S100A8, CRAT, XBP1, LTF, LYST, IL7R, BANP, DNAJB9, ARMCX1, STX3, RSRP1, IRF1, SQSTM1, CEMIP, DCLK1, RP2, KDM6A, SC5D, PLEKHM1,
BRD8, COL11A1, HERC5, NPIPA1, NUSAP1, PAN2, LRIF1, MMP1, AEBP1, FOSL2, PHKA1, BCR, EFEMP1, UBE2C, GOLGA8A, ZNF267, STK26, C2CD2L, CCR2, NPC2, IMPA2, TENT5C, HBP1, ZBTB5, CEACAM6,
PEX11A, SPECC1L, MAPK1, GPNMB, EIF1B, FGFR3, KDM3A, CXCL1, UBR4, FCGBP, MINK1, UCHL1, CLSTN1, NEMP1, ZER1, VPS26A, SLC7A8, CXCL3, NBPF10, VAMP1, ZHX2, CDK1, ALDH2, BLCAP, RGS2,
CPVL, CYB5R3, SIDT2, RAD9A, EIF2AK3, GALNT3, CD9, CD55, DDIT4, NID2, OLFM4, DDIT3, PSEN1, ANKMY2, SRPK2, IL1R1, PMEL, FNBP1, GLA, NELL2, AFF1, HMOX1, CLGN, SERINC5, CCN3,
P3H2, KIF1B, FOXM1, HECA, OFD1, SULT1A1, ABHD4, SIK3, SRSF11, EIF2AK1, BRD4, JUP, IL10RA, TNFAIP3, GCH1, DAPK1, KLHL21, HOXC6, GJA1, TXNRD1, CASP9, MKRN1, ANKRD49, GGA2, PLOD2,
TKTL1, HLA-F, FAM117A, COQ8A, LGALS8, OSER1, CDKN1B, CTH, SPINK4, NXF1, RNASE2, ARL6IP1, RNF144A, SDCBP, INSR, DGKD, TARP, ENO2, TBX3, TUBB2A, RSBN1, CD163, KIF2C, SARAF, USP1,
LUC7L3, SIRT1, STK38, AKAP9, WDR19, CXCL5, GREB1, PTK2B, TSPYL5, ACBD3, CEBPB, TXNIP, CEACAM7, CTSG, CPD, LGR5, MCM5, GATA6, TUFT1, CCL5, CABIN1, GNE, CSGALNACT1, RESF1, TFF3,
TNFSF13, SLC6A8, HMGCR, DNAJB1, PTGS2, TBPL1, CYTH1, CAMP, IDI1, MBNL2, MAFB, CALCOCO2, ESRP1, ST13, POLB, LCN2, IL2RG, ALG6, KIF4A, TSC22D3, IRS2, NCAM1, SEC16A, ELANE, GSDMB,
FAT1, JAG1, POLR2A, KYNU, BIRC3, ARHGAP32, NEK2, FOXO3, CLCA1, ZNF672, RORA, KLHL24, REG3A, ITGAM, CD2
